Gene set: Menadione_NCI-H661
Species: Homo sapiens
Database: Harmonizome dataset Tahoe Therapeutics Tahoe 100M Perturbation Atlas
Description: Menadione perturbation in NCI-H661 cell line (Tahoe Therapeutics)
Set type: drug perturbation
Association: gene-drug perturbation associations by differential expression of gene following drug perturbation
Measurement: gene expression by RNA-seq

Increased expression (100):
DST, TSC22D2, ADGRG6, ANLN, ECT2, QKI, KLF7, ACSL3, TBL1XR1, USP3, TRIO, USP12, BZW1, RUNX1T1, CHD1, MTF2, GLS2, CFL2, PAWR, LDHD, USP28, PPP4R1, ANXA5, MAPK1, MYBL1,
BCLAF1, NCAPG, STAT1, RPL3, NCKAP1, MTMR3, UFM1, PDS5B, KAT6A, PTPN12, HSF2, MITF, TWF1, MAP3K4, KNTC1, PPM1D, NLGN1, POTEF, DMTF1, KIF13A, SGCB, ATG5, ADAM9, H1-5, RBL1,
PPM1B, PBK, RANBP9, CERT1, MIER1, UBQLN1, ARHGEF12, SGO2, RIOK3, SIAH1, MSL2, YWHAQ, FAT1, NUP58, YES1, CAPZA2, PTEN, U2SURP, KCTD3, WASL, DMXL1, NBAS, SSBP2, DSEL, STK26,
BLTP3B, SLC6A4, CENPC, VPS13A, RAD23B, CNOT4, ANKRD36B, NUP153, PRKAA1, PPM1A, WDR43, RBBP7, AAK1, HSPA13, CEP70, RPP30, LSM12, CHORDC1, OSBPL8, PTP4A1, MTO1, LCOR, NEK2, SLC30A1, SELENOI

Decreased expression (100):
- VIM (vimentin)
- TMSB10 (thymosin beta 10)
- COL11A1 (collagen type XI alpha 1 chain)
- PTMA (prothymosin alpha)
- IMMP2L (inner mitochondrial membrane peptidase subunit 2)
- GAPDH (glyceraldehyde-3-phosphate dehydrogenase)
- CDH6 (cadherin 6)
- CADM2 (cell adhesion molecule 2)
- ERBB4 (erb-b2 receptor tyrosine kinase 4)
- CDH10 (cadherin 10)
- RPS16 (ribosomal protein S16)
- PCDH9 (protocadherin 9)
- COL3A1 (collagen type III alpha 1 chain)
- CTNNA2 (catenin alpha 2)
- GPC3 (glypican 3)
- HSPA5 (heat shock protein family A (Hsp70) member 5)
- COL1A2 (collagen type I alpha 2 chain)
- ITGAV (integrin subunit alpha V)
- HSP90AB1 (heat shock protein 90 alpha family class B member 1)
- RPS8 (ribosomal protein S8)
- RPS27A (ribosomal protein S27a)
- PCLO (piccolo presynaptic cytomatrix protein)
- NUCKS1 (nuclear casein kinase and cyclin dependent kinase substrate 1)
- ACTG1 (actin gamma 1)
- HSP90B1 (heat shock protein 90 beta family member 1)
- RPLP1 (ribosomal protein lateral stalk subunit P1)
- RPS6 (ribosomal protein S6)
- RPL23 (ribosomal protein L23)
- TPT1 (tumor protein, translationally-controlled 1)
- ENO1 (enolase 1)
- CALR (calreticulin)
- EEF2 (eukaryotic translation elongation factor 2)
- HSP90AA1 (heat shock protein 90 alpha family class A member 1)
- UBC (ubiquitin C)
- RPL5 (ribosomal protein L5)
- WSB1 (WD repeat and SOCS box containing 1)
- RPL35A (ribosomal protein L35a)
- PEG10 (paternally expressed 10)
- UACA (uveal autoantigen with coiled-coil domains and ankyrin repeats)
- B2M (beta-2-microglobulin)
- ROBO1 (roundabout guidance receptor 1)
- MDK (midkine)
- RPS12 (ribosomal protein S12)
- CTNNA3 (catenin alpha 3)
- RPL26 (ribosomal protein L26)
- PARD3B (par-3 family cell polarity regulator beta)
- RBMS3 (RNA binding motif single stranded interacting protein 3)
- S100A10 (S100 calcium binding protein A10)
- RPL37A (ribosomal protein L37a)
- PHIP (PHIP subunit of CUL4-Ring ligase complex)
- HCN1 (hyperpolarization activated cyclic nucleotide gated potassium channel 1)
- RPS19 (ribosomal protein S19)
- TENM3 (teneurin transmembrane protein 3)
- ARL6IP1 (ARL6 interacting reticulophagy regulator 1)
- RPS3 (ribosomal protein S3)
- ADGRL2 (adhesion G protein-coupled receptor L2)
- BAZ1A (bromodomain adjacent to zinc finger domain 1A)
- LRRC4C (leucine rich repeat containing 4C)
- RPL19 (ribosomal protein L19)
- GNAS (GNAS complex locus)
- THBS1 (thrombospondin 1)
- RPS13 (ribosomal protein S13)
- KHDRBS1 (KH RNA binding domain containing, signal transduction associated 1)
- NAP1L1 (nucleosome assembly protein 1 like 1)
- RPL31 (ribosomal protein L31)
- RPL12 (ribosomal protein L12)
- EMP1 (epithelial membrane protein 1)
- RPL37 (ribosomal protein L37)
- RPLP2 (ribosomal protein lateral stalk subunit P2)
- ADGRV1 (adhesion G protein-coupled receptor V1)
- PRRC2C (proline rich coiled-coil 2C)
- ANKRD12 (ankyrin repeat domain 12)
- PGK1 (phosphoglycerate kinase 1)
- RPL36A (ribosomal protein L36a)
- MARCKS (myristoylated alanine rich protein kinase C substrate)
- LDHA (lactate dehydrogenase A)
- AHNAK (AHNAK nucleoprotein)
- RPL11 (ribosomal protein L11)
- SET (SET nuclear proto-oncogene)
- HMGB2 (high mobility group box 2)
- PFN1 (profilin 1)
- COL5A2 (collagen type V alpha 2 chain)
- CDH19 (cadherin 19)
- YBX1 (Y-box binding protein 1)
- BACH2 (BACH transcriptional regulator 2)
- PSMA7 (proteasome 20S subunit alpha 7)
- RPS21 (ribosomal protein S21)
- HMGB1 (high mobility group box 1)
- ATP5F1B (ATP synthase F1 subunit beta)
- TMSB4X (thymosin beta 4 X-linked)
- RACK1 (receptor for activated C kinase 1)
- NPM1 (nucleophosmin 1)
- CALU (calumenin)
- NR2F1 (nuclear receptor subfamily 2 group F member 1)
- RAD51B (RAD51 paralog B)
- RPL32 (ribosomal protein L32)
- RERE (arginine-glutamic acid dipeptide repeats)
- RPS25 (ribosomal protein S25)
- LOC112694756 (uncharaterized LOC112694756)
- SERBP1 (SERPINE1 mRNA binding protein 1)
